Gene set: LJP005 HS578T 24H-PF-431396-10
Species: Homo sapiens
Database: Enrichr library LINCS L1000 Chem Pert
Set type: genes differentially expressed after treatment with a drug or compound
Resource: https://clue.io/

Up-regulated or higher (154):
AAMDC, ACOT7, ADH1B, ADI1, ALDH5A1, ALG8, AMFR, ANK2, AOC3, APPBP2, AQP1, ASAH1, ASPN, ATRAID, BAG2, BCHE, C1QTNF3, C7, CADM1, CAMP, CAP2, CCN2, CD48, CD59, CD9,
CERS6, CFD, COCH, COL10A1, COL11A1, COL14A1, COL4A5, CPE, CRIM1, CSRP2, CTSK, CTSV, CTSW, CTTN, CXCL8, CYBA, CYFIP2, CYP1B1, DMTF1, DST, ECM2, EEF1A2, EGR1, ERBB4, ERMP1,
ESR1, F2R, FABP4, FAM8A1, FBLN1, FCGR3B, FHL1, FKBP14, FMO2, G0S2, GFUS, GGH, GPM6A, GPX3, GSN, GSTM2, GSTM3, GUK1, GUSBP3, HGF, HMGN5, IDS, IFI6, IFIT1, IFITM1,
IFITM2, IGF1, IGFBP3, ISG15, ITGAV, ITM2A, KIAA0485, LAGE3, LEF1, LGALS3BP, LOC100170939, LRRC17, LRRN3, LTBP1, LTBP3, MATN2, MDFIC, MFAP5, MMP9, MNAT1, MPDZ, MXRA7, NDUFC2, NME4, NR4A2,
NTS, P4HA1, PALLD, PCDH9, PDIA5, PDIA6, PHKA1, PIK3R1, PLXNA3, PRKCB, PROS1, PTGDS, PTGER3, REEP5, RHOQ, RNASET2, RPIA, RPL31, RRAGD, SCG2, SCGB1A1, SCP2, SCUBE2, SELENOP, SEMA3C,
SERPINF1, SFRP4, SH3BGR, SH3BGRL, SH3GL3, SLC39A4, SLC39A6, SLC46A3, SLC6A8, SORT1, SPARCL1, SULT1C2, TBC1D9, TBC1D9B, TENT5A, TIMP3, TMBIM6, TMEFF1, TNC, TPD52, TSPAN13, TSPAN7, TTC3, TTC39A, TUSC3,
TYROBP, VAV3, WASF1, XIST

Down-regulated or lower (146):
APEX1, DKK1, TNFRSF1A, CDC25B, PQBP1, SLC38A2, CD14, DNAJB1, JCHAIN, RNF19B, SLC16A3, MMP7, CSNK1D, TRAM2, FOSL1, GNAQ, SERPINB2, YWHAE, HMGCS1, TRAF3IP2, MARCKS, TUBB4B, ETV5, HSPA8, WEE1,
GABRP, KRT5, MKNK2, CCNA2, U2AF1, CBR1, PPP1R3C, CD93, KAZN, IGHM, TFAP2C, EIF6, GIMAP6, SMC4, ARHGEF2, ELF5, IRS2, ZC3H4, TOP2A, KRT7, DNAJA1, CTBP2, BLCAP, TIMM9, PROM1,
VCAN, TNFRSF11B, PUF60, HOXA10, ATP1B1, ADGRG2, DDIT4, DNMBP, FZD7, CSE1L, KRT15, PSMD11, SMAD1, TRAPPC3, EMG1, GLOD4, MAFF, IER5, PEG10, FABP7, CD163, SNRPB, NUP62, TIMM17B, COA3,
IGLJ3, ALDH1A1, RAE1, CDC20, ISG20L2, NPTX2, ATMIN, ASS1, SERPINB5, HSPA1A, FGFR2, KIF20A, ABL1, DLK1, BLVRA, PDGFA, FYN, EIF3D, TLE4, IGKC, PTBP1, FOXO3, GRB10, IGKV1-5, KRT6B,
XBP1, RNASE1, CRYBG1, TUBB3, TUBB2A, SDC4, CAB39, RIN2, NOP56, LASP1, PCNA, ITGA6, TACSTD2, TXNRD1, PHB2, RPS4Y1, CALML3, FBL, PTX3, SCAND1, ANPEP, UTP14A, H1-0, HMGB2, TCF7L2,
IGL, TYMS, FCGBP, PNP, MYBPC1, HMOX1, PSPH, KEAP1, PSMG1, AURKA, CCNB2, MYO10, ZHX2, IGKV4-1, SERPINB9, TCN1, TXLNA, SYNCRIP, USP22, BAG3, CLTA
